# Pro-Angiogenic Ginsenoside Rh1 Leakage GSE116121 3

Organism: Homo sapiens
Source: Enrichr library RNAseq Automatic GEO Signatures Human
Set type: genes differentially expressed between conditions of a GEO RNA-seq study

Up-regulated or higher (250):
ABCA1 ABL2 AC005077.14 AC068533.7 AC112198.1 AC127070.1 ACADL ACE ACKR3 ADAMTS1 ADAMTS18 ADAMTS9 AKAP13 AKR7A2 AMOTL2 ANKRD28 AP000654.5 AP000866.1 AP003419.11 ARHGAP20 ARHGAP24 ARL4C ARRDC3 B3GNT7 BACH1
BCL2L1 BCL6 BCL6B BHLHE40 BMP2 BPGM C1QTNF1 C2CD4B C9orf85 CCL2 CCN1 CCN2 CD55 CDC42EP1 CDK17 CEMIP2 CITED2 CKMT2 CMKLR1 CNKSR3 CNST COMMD3-BMI1 CPEB4 CREB5 CREM
CSF2RB CSRNP1 CXCL8 CYB561 DDI1 DGKD DLC1 DNMBP DSEL DUSP4 DUSP6 DUXAP9 EIF2S2P4 ELK3 ELL2 ERRFI1 ESM1 EXT1 F3 FAM107B FAM174C FBXO32 FGD4 FILIP1L FLT1
FNDC3B FOSL2 FST GEM GJA1 GPR37 GRAMD2B HBEGF HECW2 HERPUD1 HEY1 HIVEP2 HLX HMGXB3 HNRNPA1P68 HSPD1P11 HSPE1P26 ILKAP INHBA IPMK IQCJ-SCHIP1 ITGA4 ITPRIP IVNS1ABP JAG1
JMJD1C KANK1 KCNJ2 KIAA0513 KITLG KLF5 KLF7 KLHL21 LATS2 LBH LRRFIP2 LSM12P1 LYPLA2 LYVE1 MAFF MAP1S MAST4 MAX MEF2C MEF2D MGP MUC5B MYADM MYCT1 MYLIP
NAB2 NALF1 NDRG1 NEDD4L NEDD9 NFIL3 NOCT NR4A2 NR4A3 OTOA P2RY1 PAK3 PALM2AKAP2 PCDH17 PDE10A PDE4B PDE7B PDLIM1P4 PDPK2P PELO PFKFB3 PGAM1P5 PHLDB1 PIK3R1 PKD1L1
PKIG PLAU PLAUR PLIN5 PLPP3 POGLUT2P1 PPAN-P2RY11 PPP1R15A PPP1R3B PTGER4 PTGS2 PTPRE RAPGEF5 RASGRP3 RASSF8 RCAN1 RELB RGL1 RGS2 RGS4 RND3 RNF152 RP11-1174L13.2 RP11-1223D19.2 RP11-162P23.2
RP11-568G11.4 RP11-624J6.2 RP11-815J4.6 RP3-337H4.6 RPL17-C18orf32 RPL7P21 RPS10-NUDT3 RPS20P15 RUNX1 RWDD3 S1PR1 SAMD4A SASH1 SELE SERBP1P6 SERPINB2 SERPINE1 SETP6 SH2B3 SH3RF1 SINHCAF SLC25A32 SLC4A7 SLC7A1 SLC7A5
SMN1 SNRNP27 SOCS3 SOX17 SOX4 SPACA7 SPHK1 SPRY2 SPRY4 SPRYD4 SRCIN1 SRXN1 SSH1 ST3GAL6 STARD13 STC1 STUB1 TACC2 TACSTD2 TBC1D8 TCEA1P2 TECRP1 TFB2M TGIF1 THBD
TIMM22 TIPE3 TMEM14EP TMEM47 TNFAIP1 TNFAIP3 TNFSF15 TRHDE TRIB1 TRIB2 UACA USP36 UTP25 VGLL3 VGLL4 VPS37B VPS9D1 WDR18 ZC3H12C ZNF175 ZNF281 ZNF618 ZNF697 ZNF8-ERVK3-1 ZSWIM6

Down-regulated or lower (250):
ABC7-42418200C9.1, ABCA6, ABCA7, ABCC5, AC000095.12, AC002398.9, AC011330.5, AC240274.1, ADISSP, AKR1E2, AL513412.1, ANKLE1, ANO8, APAF1, APEX2, APH1B, ARHGEF2, ARID3A, ARID4A, ASB13, ATF7, ATG9B, ATOSB, ATP5F1AP10, ATRIP,
AXIN1, BCAR3, BEND7, BMS1P11, BNIP3P17, BRCA1, BRWD1, BTG2, C15orf62, C18orf54, C1QTNF3, C3orf62, CBX2, CCDC134, CCNF, CCNG2, CCSAP, CDAN1, CDK8, CEP350, CEP97, CGB7, CMPK2, CNTNAP3B, COL4A4,
CPM, CSNK1G1, CSRNP2, CTSK, CYBRD1, DHRS3, DIP2A, DISP1, DNASE1, DOCK7, DPCD, EEF1A1P13, EFNA4, EML5, EPB41, EPHB4, ESYT3, FAM111A, FAM114A2, FAM124B, FAM222B, FAM78A, FANCM, FCER1G, FES,
FLRT1, FSD1L, GBP6, GCNT1, GDPD3, GIMAP2, GIMAP8, GIT2, GJC1, GOLGA6L4, GOLGA8H, GPR161, GTF2IP1, HERC2P2, HERC2P3, HMGB1P10, HOMEZ, HYLS1, IMPG1, IRF1, ISY1-RAB43, JADE2, JPH3, KANSL1, KAT6B,
KBTBD7, KCNC4, KCTD21, KIAA0753, KIAA1549, KLHL3, KMT2A, LDHAP2, LFNG, LRRC37A3, LSMEM2, LYST, MAPK7, MAPT, MDM2, MEX3A, MGA, MIEF2, MSL1, MSR1, MTCL2, MTCO1P11, MUC6, MYBL1, MYO7B,
NAPEPLD, NBPF10, NBPF15, NBPF19, NBPF9, NCOA6, NINL, NISCH, NME1-NME2, NR1H3, NSD1, NUTM2A, NYAP1, OBI1, PCGF2, PCYOX1L, PDC, PDE7A, PEX11A, PGCKA1, PHF13, PIK3IP1, PIK3R3, PIM3, PLA2R1,
PLEKHA8, PLEKHO2, PLXNB2, PLXNC1, POLH, POLR2J4, PPP4R1L, PSORS1C2, PTDSS2, RESF1, RNF144B, RNF39, RP11-123K3.4, RP11-12J10.3, RP11-133N21.7, RP11-192N10.2, RP11-292B8.2, RP11-33O4.2, RP11-401N16.2, RP11-468E2.1, RP11-474L23.3, RP11-478C1.8, RP11-611O2.3, RP11-73M18.2, RP13-33H18.1,
RP13-93L13.2, RPL13AP5, RPS4XP6, RTL10, SAMD9L, SANBR, SEC16B, SELENOM, SENP3-EIF4A1, SERTAD3, SETD1B, SH3TC1, SHE, SHOC1, SIMC1, SLC25A30, SLC7A6OS, SLF2, SMC1B, SMPD3, SORCS2, SOX13, SPECC1L, SPINDOC, ST20,
STAG3L1, STARD9, STIMATE-MUSTN1, STK38, SUFU, SULT1A4, SYNJ2BP-COX16, TBC1D3K, TBCCD1, TBP, TG, TICRR, TNK1, TNS2, TOB1, TOB2, TP53INP1, TRIM13, TRIM32, TRIM46, TRIP11, TSC22D3, UBN2, UBR2, UBTD2,
USPL1, WNT2B, YPEL4, ZBTB18, ZFC3H1, ZFP36L1, ZFP90, ZFTA, ZFYVE1, ZKSCAN3, ZMYM2, ZNF184, ZNF248, ZNF337, ZNF404, ZNF449, ZNF518B, ZNF594, ZNF623, ZNF775, ZNF780A, ZNF846, ZNRF1, ZSCAN20, ZSCAN31

Study: GSE116121
